Gene list: CPC006 HEC108 6H-vorinostat-11.1
Species: Homo sapiens
Database: Enrichr library LINCS L1000 Chem Pert
Set type: genes differentially expressed after treatment with a drug or compound
Resource: https://clue.io/

Up-regulated or higher (103):
- ABR (ABR activator of RhoGEF and GTPase)
- ACAT2 (acetyl-CoA acetyltransferase 2)
- ACKR4 (atypical chemokine receptor 4)
- ADCK2 (aarF domain containing kinase 2)
- AHCYL2 (adenosylhomocysteinase like 2)
- AKR1C2 (aldo-keto reductase family 1 member C2)
- ALAS1 (5'-aminolevulinate synthase 1)
- ALDH18A1 (aldehyde dehydrogenase 18 family member A1)
- AMZ2 (archaelysin family metallopeptidase 2)
- ANGEL2 (angel homolog 2)
- ANKRD26 (ankyrin repeat domain 26)
- AOC1 (amine oxidase copper containing 1)
- APBB2 (amyloid beta precursor protein binding family B member 2)
- ARF3 (ARF GTPase 3)
- ARG2 (arginase 2)
- ARHGAP28 (Rho GTPase activating protein 28)
- ARL4C (ARF like GTPase 4C)
- ASIP (agouti signaling protein)
- ATF7IP (activating transcription factor 7 interacting protein)
- ATP13A1 (ATPase 13A1)
- ATP6V0A1 (ATPase H+ transporting V0 subunit a1)
- BCL6 (BCL6 transcription repressor)
- BCLAF1 (BCL2 associated transcription factor 1)
- BECN1 (beclin 1)
- BRCA1 (BRCA1 DNA repair associated)
- C10orf95 (chromosome 10 open reading frame 95)
- C6orf120 (chromosome 6 open reading frame 120)
- CA12 (carbonic anhydrase 12)
- CAPN9 (calpain 9)
- CCNA1 (cyclin A1)
- CCR3 (C-C motif chemokine receptor 3)
- CD163 (CD163 molecule)
- CD7 (CD7 molecule)
- CD8B (CD8 subunit beta)
- CEP57 (centrosomal protein 57)
- CHRNA2 (cholinergic receptor nicotinic alpha 2 subunit)
- CIB2 (calcium and integrin binding family member 2)
- COL18A1 (collagen type XVIII alpha 1 chain)
- COPS7B (COP9 signalosome subunit 7B)
- COPS8 (COP9 signalosome subunit 8)
- CORO1A (coronin 1A)
- CRISP1 (cysteine rich secretory protein 1)
- CTBP2 (C-terminal binding protein 2)
- CTSZ (cathepsin Z)
- DCHS2 (dachsous cadherin-related 2)
- DCLK1 (doublecortin like kinase 1)
- DNMT3L (DNA methyltransferase 3 like)
- DOCK2 (dedicator of cytokinesis 2)
- DPH5 (diphthamide biosynthesis 5)
- DRD1 (dopamine receptor D1)
- F10 (coagulation factor X)
- FOXO4 (forkhead box O4)
- GADD45A (growth arrest and DNA damage inducible alpha)
- GHR (growth hormone receptor)
- GNAI2 (G protein subunit alpha i2)
- GOLGA1 (golgin A1)
- GZMK (granzyme K)
- H2AX (H2A.X variant histone)
- HESX1 (HESX homeobox 1)
- IGFBP1 (insulin like growth factor binding protein 1)
- ISOC1 (isochorismatase domain containing 1)
- ITGB3 (integrin subunit beta 3)
- ITGB4 (integrin subunit beta 4)
- JMJD7 (jumonji domain containing 7)
- KAT7 (lysine acetyltransferase 7)
- KHDRBS3 (KH RNA binding domain containing, signal transduction associated 3)
- KIF18A (kinesin family member 18A)
- KRIT1 (KRIT1 ankyrin repeat containing)
- LAMA3 (laminin subunit alpha 3)
- LSM14A (LSM14A mRNA processing body assembly factor)
- MACROH2A1 (macroH2A.1 histone)
- MAP3K4 (mitogen-activated protein kinase kinase kinase 4)
- MLLT11 (MLLT11 transcription factor 7 cofactor)
- NAXD (NAD(P)HX dehydratase)
- NCR3 (natural cytotoxicity triggering receptor 3)
- NOL3 (nucleolar protein 3)
- NR2F6 (nuclear receptor subfamily 2 group F member 6)
- NRF1 (nuclear respiratory factor 1)
- OGFRL1 (opioid growth factor receptor like 1)
- PMPCA (peptidase, mitochondrial processing subunit alpha)
- PNLIPRP2 (pancreatic lipase related protein 2 (gene/pseudogene))
- POU3F2 (POU class 3 homeobox 2)
- PROS1 (protein S)
- PRPF40A (pre-mRNA processing factor 40A)
- PRY (PTPN13 like Y-linked)
- RAB3GAP2 (RAB3 GTPase activating non-catalytic protein subunit 2)
- RARB (retinoic acid receptor beta)
- RASGRP2 (RAS guanyl releasing protein 2)
- RIPOR1 (RHO family interacting cell polarization regulator 1)
- SLC17A7 (solute carrier family 17 member 7)
- ST3GAL6 (ST3 beta-galactoside alpha-2,3-sialyltransferase 6)
- TAF7L (TATA-box binding protein associated factor 7 like)
- TEDC2 (tubulin epsilon and delta complex 2)
- THRA (thyroid hormone receptor alpha)
- UCP3 (uncoupling protein 3)
- VCAM1 (vascular cell adhesion molecule 1)
- WWC2 (WW and C2 domain containing 2)
- ZNF586 (zinc finger protein 586)
- ZNF821 (zinc finger protein 821)
- ZNF83 (zinc finger protein 83)
- ZNF862 (zinc finger protein 862)
- ZNF91 (zinc finger protein 91)
- ZSCAN5A (zinc finger and SCAN domain containing 5A)

Down-regulated or lower (74):
- KNG1 (kininogen 1)
- TBC1D1 (TBC1 domain family member 1)
- STAT5B (signal transducer and activator of transcription 5B)
- ITGA2B (integrin subunit alpha 2b)
- JMJD6 (jumonji domain containing 6, arginine demethylase and lysine hydroxylase)
- PLA2G2E (phospholipase A2 group IIE)
- FOXI1 (forkhead box I1)
- HEATR1 (HEAT repeat containing 1)
- DCAF11 (DDB1 and CUL4 associated factor 11)
- AP1M2 (adaptor related protein complex 1 subunit mu 2)
- HRC (histidine rich calcium binding protein)
- GNAT1 (G protein subunit alpha transducin 1)
- CROCC (ciliary rootlet coiled-coil, rootletin)
- AASS (aminoadipate-semialdehyde synthase)
- TMCO1 (transmembrane and coiled-coil domains 1)
- DCAF8 (DDB1 and CUL4 associated factor 8)
- APC2 (APC regulator of Wnt signaling pathway 2)
- RFX5 (regulatory factor X5)
- FBXW10B (F-box and WD repeat domain containing 10B)
- KIF2C (kinesin family member 2C)
- CLN8 (CLN8 transmembrane ER and ERGIC protein)
- SMNDC1 (survival motor neuron domain containing 1)
- ADH5 (alcohol dehydrogenase 5 (class III), chi polypeptide)
- EPO (erythropoietin)
- CTSE (cathepsin E)
- LAG3 (lymphocyte activating 3)
- ADM (adrenomedullin)
- CHRNA6 (cholinergic receptor nicotinic alpha 6 subunit)
- DMAC2L (distal membrane arm assembly component 2 like)
- ERG28 (ergosterol biosynthesis 28 homolog)
- DOK4 (docking protein 4)
- EIF3M (eukaryotic translation initiation factor 3 subunit M)
- ACACA (acetyl-CoA carboxylase alpha)
- ELAC1 (elaC ribonuclease Z 1)
- ABL2 (ABL proto-oncogene 2, non-receptor tyrosine kinase)
- BBIP1 (BBSome interacting protein 1)
- ELP5 (elongator acetyltransferase complex subunit 5)
- DAXX (death domain associated protein)
- LIMK1 (LIM domain kinase 1)
- CAPZB (capping actin protein of muscle Z-line subunit beta)
- KRT5 (keratin 5)
- KBTBD2 (kelch repeat and BTB domain containing 2)
- NUS1P3 (NUS1 pseudogene 3)
- CHD3 (chromodomain helicase DNA binding protein 3)
- GET1 (guided entry of tail-anchored proteins factor 1)
- DNAH17 (dynein axonemal heavy chain 17)
- CTRL (chymotrypsin like)
- AUH (AU RNA binding methylglutaconyl-CoA hydratase)
- LINC01565 (long independently transcribed non-coding RNA 1565)
- GNPDA1 (glucosamine-6-phosphate deaminase 1)
- GPATCH1 (G-patch domain containing 1)
- CASP3 (caspase 3)
- GABRB3 (gamma-aminobutyric acid type A receptor subunit beta3)
- CALML3 (calmodulin like 3)
- SH3BP5 (SH3 domain binding protein 5)
- MAPKAPK2 (MAPK activated protein kinase 2)
- CLN3 (CLN3 lysosomal/endosomal transmembrane protein, battenin)
- CNOT2 (CCR4-NOT transcription complex subunit 2)
- GAA (alpha glucosidase)
- CYP2A7P1 (cytochrome P450 family 2 subfamily A member 7 pseudogene 1)
- PCM1 (pericentriolar material 1)
- UBE2L6 (ubiquitin conjugating enzyme E2 L6)
- EYA2 (EYA transcriptional coactivator and phosphatase 2)
- EIF4E (eukaryotic translation initiation factor 4E)
- HUS1 (HUS1 checkpoint clamp component)
- OXA1L (OXA1L mitochondrial inner membrane insertase)
- AASDHPPT (aminoadipate-semialdehyde dehydrogenase-phosphopantetheinyl transferase)
- RECK (reversion inducing cysteine rich protein with kazal motifs)
- PSMB1 (proteasome 20S subunit beta 1)
- ADGRE3 (adhesion G protein-coupled receptor E3)
- PTPRF (protein tyrosine phosphatase receptor type F)
- NOSIP (nitric oxide synthase interacting protein)
- PRDX6 (peroxiredoxin 6)
- CTNS (cystinosin, lysosomal cystine transporter)
